CPC005 HA1E 6H-bibu 1361 dihydrochloride-10.0
Homo sapiens, Enrichr library LINCS L1000 Chem Pert

Set type: genes differentially expressed after treatment with a drug or compound
Resource: https://clue.io/

Up-regulated or higher (57):
STK17A, MAB21L1, CIAPIN1, CTF1, SMC1A, ITGB3, CDC5L, SULT1E1, NOTCH1, SASH3, PGAM1, KCNK5, HK1, MARS1, GUCY1B2, CHRDL1, C2orf68, TPI1, NR0B1, DUSP7, PTK2B, COX7C, ANAPC5, CAPN10, SNCA,
ASGR2, CCT6A, DSG2, SPR, ISOC1, ADH5, FOSL2, CLPX, TANC2, ASRGL1, VWA7, APRT, TALDO1, FBXO24, EPB41L2, KANSL1L, COX7B, NR0B2, GNB5, BIRC5, ABHD2, CC2D2B, CBLL1, COX7A2, NVL,
GUCY1B1, ASS1, NAXD, TOX, KAZN, ABCC3, PIP4K2B

Down-regulated or lower (67):
GAPDH, DPY19L2P2, AMDHD2, ZNF862, ABCA6, CACNG5, CSNK2A1, CACNA1I, SNTB2, DSP, YRDC, TSKU, CFLAR, ANGPT2, AHSA1, TMEM230, ANKRA2, CENPS, ABCA5, YTHDF1, ENPP1, SEC61A2, CDKN2D, FLT1, ANO2,
SMNDC1, CRYZ, CARMIL1, MIR9-1HG, DBP, NMT1, CLCA2, ZNF821, CDC42, PGRMC1, HLA-DRA, CA6, APMAP, EML3, DPM3, ELK4, ASAP3, CCNC, SYK, GFRA2, CHD3, HOMER2, AQP8, CHML, PTPN1,
ZNF83, CDC14B, HLA-DMA, ZNF91, ZNF10, LINC01565, MYDGF, DIMT1, HES1, ADSL, NFIL3, RPP38, BLVRA, ARID5B, CXCR4, HADHA, ARHGAP25
